Gene set: Pediatric Idiopathic Dilated Cardiomyopathy GSE99321 1
Species: Homo sapiens
Database: Enrichr library RNAseq Automatic GEO Signatures Human
Study: GSE99321
Set type: genes differentially expressed between conditions of a GEO RNA-seq study

Up-regulated or higher (250):
ABCA10, ABCG2, ABHD18, AC009022.1, AC243587.1, ACSL6, ADAM22, ADGRL3, ALDH5A1, ALDH9A1, AMT, ANKRD23, ANKRD29, ANKRD33B, ANKRD34C, AP3M2, APOA1, ARK2C, ATP1B4, ATP6V1G2, ATRNL1, BDNF, BRSK1, BTN3A1, BTN3A2,
BTN3A3, C10orf71, C16orf89, C5orf46, CACNA2D2, CATSPER2, CCDC74B, CCER2, CCND1, CCND2, CCNG2, CDH23, CENPA, CERT1, CLASP1, COL11A2, COL7A1, COL9A1, CPEB3, CPT1B, CRYM, CSPG4P12, CTC-435M10.3, CTD-2587H24.4, CYP11A1,
DCUN1D2, DELE1, DGKE, DHRS11, DLD, DLGAP1, DMD, DNAAF3, DNAJC18, DNAJC6, DOK6, DOP1A, DPM1, DPY19L2, DPY19L2P1, DPY19L2P2, DRC11, DUX4L27, DYRK1B, EIF4EBP3, ENAM, EPHX2, EVL, EXTL1, F3,
FAM9C, FAXDC2, FGF18, FGGY, FHAD1, FLACC1, FNDC1, FREM1, FRMPD4, FRRS1L, FRZB, FSD2, GABRA4, GARNL3, GATM, GDF9, GFM2, GOT2P2, GPR27, GPRASP2, GUCA1C, H3P16, HCG4P11, HECW2, HEMK2,
HERC2P4, HEY1, HHAT, HJV, HLTF, HMCN2, HMGN2P5, HNRNPA1P66, HYDIN2, HYI, IFT38, INTU, JAK2, KAZALD1, KCNN3, KIT, KLHL13, KLHL33, KLHL34, LCNL1, LMTK2, LRRC1, LRRC49, LRRC77P, MBL1P,
MGST3, MKRN2OS, MNMIP1, MPC1, MRPS35, MTURN, MUC20P1, MUC3A, MYBL1, MYEF2, MYL2, MYOM1, MYOM2, NBPF11, NFASC, NLRC3, NPR3, OGDHL, OSBP2, OXCT1, P2RX3, P3H2, PAFAH2, PCCB, PCDH7,
PDCL3P4, PDZD4, PEX12, PFN4, PGAM1P5, PGPEP1L, PIK3IP1, PKD1L1, PKD1L2, PLCE1, PLEKHG5, PNMA8A, POGZ, PPFIA4, PPP1R3E, PREPL, PRKAA2, PRKAR1A, PRRG3, PRRT2, PTCD2, PTCD3, PTGDR, PTGES3P2, PTN,
PTPN3, PYROXD2, RAB26, RAB28, RABGAP1L, RAPSN, RBP7, RNF207, ROPN1, RP11-1094M14.8, RP11-231P20.2, RP11-327P2.7, RP11-334A14.2, RP11-34P13.16, RP11-451G4.2, RP11-588F10.1, RP11-701H24.9, RP11-815J4.6, RP5-1009N12.1, RPL9P25, RRP7BP, SAMD12, SCN2B, SDSL, SEC14L5,
SERPINI1, SFRP1, SGCG, SLC14A1, SLC16A9, SLC25A27, SLC30A2, SLC38A3, SLC6A1, SMOC2, SNAP47, SNAPC3, SNHG28, SNHG33, SOX6, SPATA20, SPMIP6, SRRM4, ST8SIA5, STAT4, STX16, SULT1C4, SUSD5, THNSL1, TLL2,
TMED4, TMEM80, TNFRSF25, TNMD, TNNI3, TP53INP1, TPCN1, TRAK1, TRIM45, TRIM7, TRUB1, TSPAN12, TSPAN32, TSPAN9, TSPOAP1, UBE2H, ULK4P2, VPS8, WNT9A, YPEL1, ZNF441, ZNF541, ZNF559-ZNF177, ZNF875, ZNF98

Down-regulated or lower (250):
A4GALT, AC007192.4, AC008810.1, ACTB, ACTG1, ACVRL1, ADAMTS15, ADGRE2, AIFM2, AL135745.1, ANXA2, APRT, ARHGDIA, ARPC1B, ATAD3A, BMP7, BRMS1, C11orf52, C19orf47, C3orf36, C5AR1, CAPN1, CC2D1B, CCN5, CCR1,
CCR5, CD14, CD163, CD180, CD300C, CD53, CD59, CD63, CD68, CDK2AP2, CDKN2D, CES2, CFL1, CHDH, CLIC1, CLIC4, CLMP, COL6A3, COLGALT1, COTL1, CREB3, CSDC2, CTC-487M23.8, CTNNA1, CTSB,
CTSC, CYBC1, DDX39A, DNLZ, DUSP13B, EDEM2, EIF2S2P3, EIF4EBP1, EIF4G1, EIF5A, EIF6, ENO1, ERBB2, EZR, FAM174C, FAM3C2P, FAM89B, FCER1G, FCGR2A, FCN3, FERMT3, FHL3, FLOT2, FPR1, FURIN,
G6PD, GALK1, GALNT6, GBF1, GGT5, GNA15, GPATCH4, GPR84, GPS2, GSTP1, GTF3A, GTPBP6, H1-2, HCK, HM13, HMGB1P5, HMOX2, HSPB7, ICOSLG, IFITM2, IGFLR1, IL13RA1, ILRUN, IMPDH1, INSYN1,
IRAK1, ITPK1, KCNJ5, LAPTM5, LDHA, LDHAP3, LDHAP4, LDHAP7, LGI3, LILRA5, LILRA6, LMCD1, LPCAT3, LRCH4, LRP10, LRRC32, LRRC59, LSS, LYVE1, MAD2L2, MAFB, MAP2K1, MAP3K6, MAPKAP1, MARK3,
MBD2, MCEMP1, MCRS1, MFSD12, MPST, MTCH1, MUC1, MVP, MYH6, NDUFAF2, NECTIN1, NME2, NNMT, NOD2, NSMF, NT5DC2, NT5DC3, OSM, OSMR, P4HB, PALLD, PAPSS2, PARVB, PCK2, PEDS1,
PEDS1-UBE2V1, PLIN2, PLIN3, PLP2, POLD4, POLR3H, PPFIA2, PPP1R14B, PPP1R14BP3, PRDX1, PRDX6, PRELID1, PRKCD, PSMA7, PTAFR, PTGER3, PTMS, PTP4A2, PYGL, QSOX1, RAB5C, RAB5IF, RAMP1, RBPMS2, RDH5,
RHEBP2, RHOBTB2, RHOG, RP11-2C24.9, RP11-302B13.5, RP11-468E2.2, RP11-977G19.10, RP4-539M6.19, RPLP0P6, RPS2P5, S100A10, S100A11, S100A9, S1PR3, SAMHD1, SCN1B, SEC61A1, SERPINA3, SERPINB8, SH3GL1, SH3PXD2B, SIGLEC9, SLC10A3, SLC11A1, SLC17A9,
SLC2A1, SLC36A1, SLC36A4, SLC39A1, SLC39A3, SLC39A7, SLC52A2, SLX1B, SMIM12, SMIM3, SMPD2, SNRPB, SNRPGP2, SPNS2, SPSB2, SRGN, SRRM3, SSU72, STRA13, STXBP2, SURF4, TBC1D1, TEAD2, TGM2, TIMP1,
TKT, TLCD2, TLR2, TMEM198, TMEM214, TMEM43, TMEM53, TMSB10, TMT1B, TNFRSF1A, TP53I11, TPST2, TRAF7, TREH, TREM1, TUBA1C, TUBA3D, TUBA3E, VARS1, VDR, VSTM2L, WASF1, ZNRD2, ZP3, ZYX
